Gene list: RIPOR2
Species: Homo sapiens
Database: Harmonizome dataset LINCS L1000 CMAP CRISPR Knockout Consensus Signatures
Description: RHO family interacting cell polarization regulator 2 (NCBI Entrez Gene Database, 9750)
Link: https://ncbi.nlm.nih.gov/gene/9750
Set type: gene perturbation
Association: gene-gene associations by differential expression of gene A following perturbation of gene B
Measurement: gene expression by L1000 assay

Increased expression (248):
TIMM22, CEBPA, RERE, RPS4Y1, MEIS2, AMH, NXN, MS4A6A, IGFBP1, SPEN, ODC1, PRPF8, RNF167, GNA11, ARHGEF12, CLGN, EFNB2, SMC1A, NAV3, CCL20, SVIL, CX3CR1, LGR5, SLIT2, UNC13B,
TMC5, BST2, UBR4, SRSF7, BCHE, NBL1, P3H2, VAMP3, NCAPD3, MAGED1, ABCC4, CITED2, PER3, LUC7L3, RXRA, ACACA, KLK11, PAN2, GPATCH8, CPSF1, MLEC, FAM13A, THAP12, RRAGA, PAK1,
PIEZO1, NUMA1, ARGLU1, SNRNP70, PLCB3, SLC37A4, H2AX, KCTD14, HUWE1, TUG1, IRS2, TSPAN12, SIDT2, CDK5RAP3, BMI1, ELOVL5, GGA1, ATP9A, SLC25A6, ACP3, SERPINB6, RTN2, SLC7A1, PAEP, TKTL1,
TIMM17B, NXF1, NBEA, PLAAT3, SPATA20, ZCCHC24, SUN1, RBPMS, TMEM258, FOXF1, BCAS3, WWC3, NOTCH2, UCKL1, COL9A2, TBC1D16, KLK3, AGAP1, COL4A5, KCNK3, NEFH, SMCO4, FCER1G, TBL1X, CNPY3,
MYO6, CFTR, VPS37C, MSLN, ELP1, IFITM2, LTBP2, CD55, TPSAB1, SRPRA, DDAH1, KLK2, ZCCHC14, KIF1B, MLPH, CHN2, CROCCP2, TRMT5, MIOS, ARCN1, JPT2, GTF3C1, FOXF2, RBFOX2, TBC1D12,
DPAGT1, SNCA, ADAMTS1, AKR1B1, GSTT2, NPC1, PLBD1, TNFSF10, TTC3, GANAB, FOLH1B, NISCH, RAB6A, RNPS1, DNMBP, EIF3L, MPP1, ZZEF1, SLC25A36, VEGFC, ARMCX6, ARAP1, AGR2, CMTR1, USP48,
SMAD7, YTHDF1, NPLOC4, VASH1, NINJ2, AARS1, TJP2, FOCAD, SCARA3, TMSB15A, NHS, SHTN1, SETDB1, CLEC16A, NPIPA1, DAPK1, MTMR11, BIN2, OTUD3, CCL5, SEC16A, PRDX4, PTPRD, YME1L1, IFITM3,
SH3BP4, TLE2, SHROOM2, SLC25A11, DLX2, TBX3, ACADVL, PLAT, MTARC1, CDR2L, RBM14, CAMK1, MAGEB2, DPF2, SMARCA4, NCAPD2, ANXA3, PHF8, EXOC7, WDR6, GATA2, GREB1, EPB41L2, CALCOCO2, DENND5A,
CPS1, ASRGL1, ZBTB18, PLD3, TRIM28, CITED1, LGALS13, MPRIP, UBE4A, CAV1, RBM10, MET, FUT1, AFF1, RPS6KC1, STC1, CHD3, TECPR2, COX8A, NTS, DROSHA, HERC5, PTN, CDA, NEO1,
UQCR10, MARS1, TRRAP, PLAGL2, OGT, TGM2, APPBP2, CS, PROCR, RLN1, YLPM1, TMEM164, ACSL3, KAZN, SPAG7, RAF1, PCF11, AKR7A2, GYS1, TRAPPC4, ABHD17A, PLAAT4, HIC2

Decreased expression (250):
CXCL12, CXCL14, NTRK2, MAP7, PHLDA1, ANXA1, KRT81, NEBL, NPIPB3, EIF5A, ADH1B, SSBP2, RGCC, MT1X, MS4A1, KLF6, THBS2, GUSBP3, ADIRF, CLIC5, KRT5, EMP1, HMGCS2, CA2, SDC2,
NFATC3, FABP4, FABP5, ECM1, RBM34, IFI27, CLCA4, ARPP19, GPM6B, CLTB, MAL, CD52, CRYAB, EIF2S3, CTSD, DSG3, EEF1A2, MT1F, TCL1A, PELI1, FBLN5, THBS1, ADM, KRT19, DAXX,
FRZB, SERPINB5, ZNF652, CD59, MMP9, MFAP5, SERPINA5, SLC39A8, CRABP1, ID4, PON3, ESRP1, SEC62, BLNK, LEFTY1, KRT13, CYTIP, TXNDC9, EIF5, POU2AF1, SWAP70, ESR1, IL17RB, ALDH5A1, GABRP,
SLC17A5, CD79A, RNF125, RIOK3, SFRP1, ISG20, STK17A, LTB, ANXA2P2, SPRR3, CLDN8, REL, IKZF1, IGFBP4, ATP6V1D, KRT6B, PRELP, THY1, MS4A12, AREG, DENND1B, RGS13, ZMAT3, PPP1R16B, AQP1,
ATP6V1H, SLC27A2, GREM1, AOC1, TPD52L1, TSPAN1, ERAP1, SFRP4, LRRFIP1, NT5E, LCK, SPRR1B, PALLD, SPOCK2, PAX5, IGFBP2, CASP2, ZNF264, ADAT1, SH3YL1, BEX1, ZNHIT1, GLTP, IRF6, H2AC6,
MEN1, CAST, RFTN1, AZGP1, EFHD1, LCP1, S100P, MT1E, CDC42, TMEM176B, AP1S1, MT1G, LPIN1, P2RX5, F3, THBD, HSD11B2, LY75, SCNN1B, HSPA2, SSR3, CD96, SPIB, LMCD1, MUC2,
ZNF44, KRT20, TP53I3, RHCG, ZG16, IFNGR1, CYB5R2, LEPROT, SCGB2A2, S100A14, WEE1, CHGB, COL11A1, POLR2I, FGFR3, SCGB2A1, GUCY1A1, CLU, SERINC5, HSD17B2, SLC30A1, FGF13, KRT6A, KRT7, CD79B,
CMPK1, CRIP1, BEX4, DGKA, RHOH, HOXC6, PLP1, STMN2, CCNA2, MCL1, S100B, AKR1B10, RCAN1, FABP7, CYP4B1, PDIA3, CEACAM5, ENTPD3, AEBP1, S100A2, STX7, ITGA6, CRK, RAB25, AKIRIN1,
XIC, CD19, ZFP36L1, FYB1, RBMS1, CHMP1B, FOXO1, ADAM17, SPRR1A, SLC38A1, MREG, SELENOP, TMEM176A, MKNK2, VPREB3, SKAP2, GABARAPL2, MME, MT1H, INHBA, TUBB2B, NAMPT, PITX3, CYB5R1, ALCAM,
TSC22D1, TUBB2A, MSMO1, ID3, UBE2H, RASA4, SGCE, CA4, GTPBP8, EAF2, ATP8B1, RAB11A, CSTA, DCN, PFKFB3, TFCP2L1, IL7R, RASGRP1, BTG3, NIP7, LRRC37A3, SLC2A1, RAB11FIP1, SYT1, HPGD
